Organism: Homo sapiens
Source: Harmonizome dataset LINCS L1000 CMAP Signatures of Differentially Expressed Genes for Small Molecules
Set type: small molecule perturbation
Association: gene-small molecule associations by differential expression of gene following small molecule perturbation
Measurement: gene expression by L1000 assay

Increased expression (28):
1060P11.3, AKR1C2, AKR1C3, ATF3, CD9, CEMIP2, CYB5A, CYP4B1, DHRS2, FXYD3, GPNMB, H2AC25, H2AC6, H2BC12, H2BC12L, H2BC5, H2BC6, HOOK2, KIF5C, KRT18, MYO5C, MYOF, NEBL, NQO1, PRDX2,
TCEAL9, TIPARP, TSC22D1

Decreased expression (30):
- CTSG (cathepsin G)
- RUNX3 (RUNX family transcription factor 3)
- CSF2RB (colony stimulating factor 2 receptor subunit beta)
- ADGRL2 (adhesion G protein-coupled receptor L2)
- MEIS2 (Meis homeobox 2)
- FCER1A (Fc epsilon receptor Ia)
- DHX9 (DExH-box helicase 9)
- AIF1 (allograft inflammatory factor 1)
- AUTS2 (activator of transcription and developmental regulator AUTS2)
- RNASE6 (ribonuclease A family member 6)
- EDNRB (endothelin receptor type B)
- FSTL1 (follistatin like 1)
- ALOX5AP (arachidonate 5-lipoxygenase activating protein)
- PLOD2 (procollagen-lysine,2-oxoglutarate 5-dioxygenase 2)
- CRELD2 (CRELD disulfide isomerase 2)
- CXCL12 (C-X-C motif chemokine ligand 12)
- SELPLG (selectin P ligand)
- MCL1 (MCL1 apoptosis regulator, BCL2 family member)
- DEPTOR (DEP domain containing MTOR interacting protein)
- SOX11 (SRY-box transcription factor 11)
- CX3CR1 (C-X3-C motif chemokine receptor 1)
- BCHE (butyrylcholinesterase)
- RBP1 (retinol binding protein 1)
- JCHAIN (joining chain of multimeric IgA and IgM)
- CORO1A (coronin 1A)
- NIBAN1 (niban apoptosis regulator 1)
- ITGB2 (integrin subunit beta 2)
- CD14 (CD14 molecule)
- DPYSL3 (dihydropyrimidinase like 3)
- MARCKS (myristoylated alanine rich protein kinase C substrate)

Gene list: BRD-U07805514_saracatinib_A375_24_h_1.11_um
